# Cell-essential genes in OV-90

Organism: Homo sapiens
Source: BioGRID ORCS
Library: Human CRISPR Library v.1.1 (CRISPRn, knockout, Cas9)
Format: Pool, negative selection
Genes scored: 17995
Analysis: BAGEL
Hit criterion: Score.1 (Bayes Factor) > 0.0
Study: Behan FM (2019), PMID 30971826

Genes with a Scaled Bayesian Factor (BF) greater than 0 were identified as fitness genes (hits) for this cell line in this CRISPR screen. The modified BAGEL analysis computed gene-level BFs by the sgRNAs by averaging them instead of summing them. A 5% FDR threshold was used.

Hits (1587):
RSL24D1, POTEM, LCE1E, RHOQ, GGTLC2, TIMM9, NCAPG, WDR77, RPL36A, ATP6V1A, BCAS2, RPL7, TBC1D3F, PRELID1, PKMYT1, RPS7, TUBA1B, USP39, RRS1, DHX36, PAK1IP1, H2BC15, WDHD1, NUTF2, NAA50,
ZBTB35, PAFAH1B1, NUF2, WEE1, FAU, PRELID3B, ARIH1, GINS4, TSR2, RCC1, HEATR1, HINFP, NOP58, LSM2, POLR1F, CARS1, LSM7, RPL13, PSMD3, ACTR2, DDX56, RPLP2, GTF2A2, ATP6V0D1, POLR3B,
LRR1, TSG101, CSE1L, CPSF3, UFD1, KLF5, QARS1, SNAPC3, EIF3A, RTF2, DCTN3, EIF4A1, GTPBP4, HAUS4, CTR9, PLGLB2, RPS18, DCTN6, ALYREF, RACGAP1, TINF2, LTO1, RACK1, WDR75, IMP3,
UXT, NOP16, VCP, MFAP1, PRAMEF6, PSMB4, HSPA9, SF3B2, RPL30, HAUS1, NOL6, UBTF, MCM3AP, CDT1, WDR33, TOE1, PRPF31, SEC13, TOP3A, SNW1, TCP1, KAT8, SACM1L, POLR2C, ABCB7,
GINS1, DARS1, ATP6V0C, MED20, RPL23A, RPL32, CIAO3, RPL11, ESPL1, GINS2, POLR2F, FDX2, LSM5, EIF3B, SS18L2, HNRNPK, DKC1, TICRR, PCBP2, IPO13, RBMX, RASA4, SRP19, PHB1, RUVBL2,
YARS1, NCBP2, POLR3A, ABCE1, XRCC6, XAB2, VPS25, UBL5, UBE2I, UBA52, TOP2A, THOC2, SRSF3, SRSF2, SRP54, SPC24, SNRPG, SNRPF, SNRPE, SNRPD3, SNRPD1, SNRPA1, SMU1, SF3B5, SF3B3,
SF3B6, SF3A3, SEC61A1, SARS1, RPS8, RPS4X, RPS3, RPS29, RPS28, RPS21, RPS19, RPS15A, RPS15, RPS12, RPS11, RPL8, RPL5, RPL37A, RPL36, RPL34, RPL31, RPL3, RPL27A, RPL26, RPL21,
RPL19, RPL18A, RPL17, RPL15, RPA3, RGPD6, RAN, PSMD12, PSMB6, PSMB3, PSMA6, PSMA2, PSMA1, PRPF38A, PRPF19, POLR2L, POLR2K, POLR2B, POLR2A, POLD1, PLK1, PHF5A, PHB2, PFDN6, PCYT1A,
PCNA, ORC6, NPIPA5, SNU13, NEDD8, MED6, MED11, MAK16, MAD2L1, LSM3, KIF23, KIF11, IPO11, IARS1, H2BC7, GTF2E2, GPN2, FAM86B1, ERH, EIF4E, EIF4A3, EIF3D, EIF1AX, EEF2, EEF1A1,
DTL, DHDDS, DAD1, CTDP1, COPB2, COPB1, CDK1, CDC7, CDC37, CDC27, CCT3, BIRC5, BCL2L2-PABPN1, BCL2L1, BANF1, AURKB, ATP2A2, ANAPC10, ALG2, ACTR10, PUF60, RPL23, PSMC3, CCNK, YBX1,
RPL12, NARS1, DHX9, NDC1, RPS20, CKAP5, RPS23, PSMD6, SPC25, RPSA, SF1, RRM1, RBX1, PSMA3, ANAPC1, EIF3F, ALG1, PPWD1, TRAPPC1, RPS16, GTF2E1, NSF, ARMC7, PSMD2, H2BC3,
ALG1L1P, MCM7, PFN1, NPLOC4, SMC3, RPL7A, NUBP1, BRIX1, CDC16, SNRNP25, SMC4, TUBGCP4, GGPS1, CHAF1A, TRA2B, SF3B4, MED22, RHEB, ACTG1, SEH1L, ERCC3, EIF6, TRAPPC3, NUP155, INTS9,
SUPT5H, MCM2, IGF1R, ATP6V1B2, RBM14, EXOC3, RAC1, PSMG4, SPDL1, SCAP, HUS1, TANGO6, LYRM4, COPS5, INTS11, SRSF1, CAPZB, SNUPN, LUC7L3, ALDOA, TIMM10, PCBP1, POLR2E, CCT6A, SEC61G,
RANGAP1, TUBB, IGBP1, FARSB, PRPF8, NCBP1, PPP1R10, PPP2CA, LARS1, WDR43, FERMT2, DYNLRB1, THOC5, CCT8, BRD4, RPLP1, TSLIG1, ARPC4, CENPW, MED4, CDC5L, EIF2B2, CSNK1A1, HTATSF1, DDX21,
NUP85, SART3, POLR2G, CHMP6, GEMIN4, ECD, RFC2, NIFK, CENPK, INTS6, GMPPB, ARL2, CPSF2, RINT1, ACTL6A, CDC23, DDX54, MDN1, UPF1, USPL1, CHAF1B, EIF4G1, CCT4, CIAO2B, PSMB2,
DHX37, ATP6V1C1, SSU72, GTF2B, DDX39B, RPL10A, CDC42, CENPM, TTI1, CDK9, RBBP4, CDK7, ATR, RPA2, KARS1, RBBP5, CDC26, EFTUD2, CHEK1, DONSON, NUP93, RPF2, RIOK2, TMED10, PSMB5,
GTF2H1, METAP2, DBR1, PSMD11, CFAP298, NUS1, EXOSC3, FNTA, PRPF38B, BUB3, SYMPK, SRSF7, PRPF4, RIOK1, EAPP, PRIM1, PGGT1B, EIF2B5, TRMT112, TBCB, RPL28, RPS5, NEDD1, CFLAR, CSTF3,
PRMT5, SCFD1, MYC, DDB1, POP5, NAA38, PCID2, SOD2, RCL1, NIP7, SRSF11, PMF1, RPP38, LIMS3, NRDE2, SUPT6H, CCNA2, SIN3A, TRMT5, CRNKL1, AARS1, PSMC4, NSA2, EPRS1, THOC3,
SAMM50, EIF2S3, POLD2, PSMC2, MTBP, SKP1, DDOST, NUP88, KIN, RPF1, DYNC1I2, ACIN1, DIMT1, VPS28, VARS1, POLR3H, CDC45, ZPR1, DBF4, SF3B1, RAD17, CTCF, ACTR3, ICE1, MED28,
POLR2D, LSM4, OGT, HAUS7, COPA, ATP6V1E1, MARS1, RAE1, COPS2, RBBP6, DHX8, RRN3, EXOSC6, PPP1R12A, HMGCS1, TONSL, PES1, DUT, SLC7A6OS, XRN2, POP1, MCM6, PTPN23, DDX11, FBXO5,
DDX20, COPS8, IRS1, TOPBP1, AQR, TOP1, NUP133, COPS6, DDX49, SKA1, PMPCB, PWP2, UPF2, HNRNPL, GNL3, LAS1L, NOL12, MCM5, SNRNP35, SOX2, NRF1, RPAP1, SOD1, SMC1A, RPL13A,
NOB1, SPOUT1, RFC5, PSMA7, ISCU, TRNT1, EIF3I, DDX47, ELOB, SNRPB, ABT1, THOC7, NCAPG2, TUBG1, EIF4G2, NAPA, RFC4, PLK4, CDC20, LSM10, TUBA1C, RABL2A, MED30, RNMT, COPZ1,
U2AF1, ELL, CDC123, NOP56, SLU7, ZNHIT2, CENPN, PSMD14, YJU2, ATXN10, WDR82, RPA1, SNF8, PDPK1, DDX10, RPL18, ATP6V1G1, BUD23, BYSL, MCM4, PYROXD1, TTC7A, MCRS1, RBM17, MAPRE1,
PSMA5, TUT1, RIC1, NAT10, PHAX, SDE2, RAD51, TBL3, FARSA, SRBD1, YKT6, U2AF2, TARS1, UTP15, RPL14, IREB2, ACO2, WDR3, GAK, ASH2L, UBE2S, RPTOR, GNL2, POLR1C, RUVBL1,
INTS7, DGCR8, EXOSC2, HARS1, CDK2, TRIM37, GARS1, PSMB7, WTAP, TRAPPC11, CCNH, KPNB1, PDCD7, PSMD13, ELOC, RABGGTB, MTREX, SMC6, GPS1, NKAP, RRP7A, POLR3C, CNOT3, DDX18, PSMC6,
CLP1, SNAPC2, WARS1, TXNL4A, SF3A2, RPS9, PPP1CB, CCT2, INCENP, RPL22, SF3A1, CHERP, SNRPD2, TRIAP1, NUDT21, PPP1R8, NUP160, SPCS3, H3C13, TAF1, WDR18, DHX16, MED17, RPS14, RPS6,
GTF2H2C, RNPC3, NCAPH2, CDK11A, HSP90B1, UTP25, PGAM4, EIF2B3, TAF6, ILF3, PLRG1, EIF2B4, MTOR, BRF2, POLR1B, URI1, POLA2, RPL4, TXN, SNRPB2, PSMD4, SAP30BP, RFC3, CPSF6, NDOR1,
RRP9, EIF2S1, RPS24, MED27, COPE, SLC25A28, YJU2B, U2SURP, RPL6, TSR1, KRTAP4-11, GRPEL1, TPX2, NUP98, TFIP11, POLR2H, TTC27, NRBP1, XPO1, TAF10, NMD3, ANAPC2, GPKOW, ARF4, SKIC8,
TAF7, SMG1, CENPE, RRM2, RSL1D1, ANKLE2, EIF3CL, RABGGTA, HJURP, EIF3E, NUDC, WDR70, TRAPPC8, SRPRB, H2BC9, CCT7, NUBP2, TBCA, MRGBP, USP10, MED31, ORC1, RPS13, POLE2, H2BC4,
HAUS6, KRTAP5-10, CDC73, SFPQ, PCF11, NVL, TIMM44, SNAPC4, ATP6V1D, SMG6, ISG20L2, RPS27A, RNF20, TTC1, CLSPN, EIF1, THOC1, TAF1C, KANSL2, GEMIN8, LSG1, GTF2H4, DHX15, PTDSS1, NAA20,
PSMA4, LCE1F, NOL10, YAE1, XRCC5, UTP20, RNF113A, RPL27, RPS10, TUBGCP2, EXOSC4, TTI2, FCF1, ALG11, UTP4, THAP1, ZNF335, EIF5A, USP36, SNAPC1, PAM16, KCMF1, VMP1, PFDN2, CTNNBL1,
DNM2, SGO1, PNO1, MMS19, CSNK2B, TIMELESS, DYNC1H1, AHCTF1, NOL11, SLC33A1, POLD3, RPL35A, EBNA1BP2, PSMG3, PSMC5, TRIM49D1, SRP68, TNPO3, SLC35B1, EIF1AD, TERF1, AURKA, GPN1, POLR2I, TBCD,
SBDS, PMF1-BGLAP, TTK, ANAPC4, RPLP0, INTS4, NHP2, HAUS3, TRAPPC2, BRF1, UBA1, FTSJ3, FAM32A, KRTAP5-11, ESS2, FIP1L1, BOP1, CHORDC1, SRSF10, DHX33, TUBGCP6, NUP43, SNRNP27, TXNL4B, ELAC2,
SSX4, UBE2N, POTEJ, PRC1, NOL9, GBF1, GATA6, EFR3A, PABPN1, COPS4, KRTAP5-6, WDR36, EIF3C, TYRO3, ATP6V1H, UBAP1, SLC25A3, SENP6, NSL1, RRP12, WDR1, ZNF407, NPAT, LTV1, DCTN5,
GABPB1, IMP4, PDCD11, LCE1A, CHCHD4, CRCP, BUD31, KRTAP4-2, CENPC, HYPK, EIF3M, SMNDC1, GINS3, GOLGA6A, ANLN, TIMM22, NDE1, RPP14, HAUS8, VEZT, MBTPS1, PDRG1, SPRTN, PREB, TUBGCP3,
WDR12, POLE, CCT5, RPL38, EFL1, H2BC13, POLR3F, SNRNP200, DHFR2, ANAPC5, STX18, PSMD7, SRSF6, KRTAP9-4, RRP1, TIMM13, RBM25, NLE1, UBB, GNL3L, POLR3K, CEBPZ, 729574, GTF3C1, MZT1,
RPS2, NOC2L, H2BC6, CENPL, LSM11, INTS8, TAF2, TRAPPC5, AKIRIN2, DCTN2, RBM39, SSRP1, SUPT16H, CDCA5, EEF1B2, MIS12, ABCF1, KRTAP9-6, HNRNPM, SRRT, GEMIN5, RTCB, RPL35, SKA2, NUCLEOLIN,
ZCCHC7, SMG5, HSCB, VCX2, THG1L, METAP1, GTF2F1, PPP4C, RMP64, GSPT1, H2AC16, CLTC, RNF4, NDC80, ARF6, WDR25, BRAF, SNRNP70, TPR, RMI1, VDAC1, EXOSC9, DDA1, DMAP1, WDR5,
MPHOSPH10, INTS2, CRCT1, MYBBP1A, GTF3C2, SDAD1, DNAJC17, TUBGCP5, VHL, ACTB, DCLRE1B, DDX46, VIRMA, MOB4, TAF12, SLC39A7, RBM22, ITGAV, ACTR1A, H3-4, TBC1D10B, MED7, RPL37, URB1, NUP214,
TAF1B, GPN3, NSMCE3, PPAN, GUK1, MED10, UBE2C, TMEM258, CACTIN, RFT1, RNGTT, MAGOH, PISD, PPIL4, EIF2S2, DHX38, MCM3, CENPA, SEC63, PRPF6, RRP15, TAF8, NCAPD3, GTF2H2, PABPC1,
WAC, MED9, CWC22, VCY, ZNF143, BNIP1, RBM8A, POMP, DDX27, H2AC6, ADAR, SGO2, NAA25, DPAGT1, DDX6, RAD1, WNK1, DUXA, KRR1, DDX41, ATRIP, EXOC5, RPL7L1, SMC2, TMEM183A,
NDUFAB1, DPH3, DNAJC8, WBP1, ETF1, BPTF, ZNG1A, NAA10, NELFA, FECH, H2AC15, SBNO1, RPAIN, SFSWAP, KIF14, MED12, DHFR, MED14, TMA16, PPP2R1A, DPY30, PNN, BMS1, UFL1, TUBA3D,
PRPF18, HAUS5, C19orf53, ZRSR2, NUP205, SMARCA4, TGS1, CPSF1, NUDT4, SPCS2, USP8, POP4, MMS22L, TMA7, ATP6V0B, CYB5R4, HNRNPH1, GRWD1, IPO7, POM121C, PMPCA, HUWE1, RBMXL1, SMG7, MYBL2,
TUBB4B, SART1, DSN1, UROD, LIN52, TIMM29, DNAJA1, UTP6, DROSHA, ZNG1C, ASCC3, GEMIN7, NOP14, TTF2, EXOC1, MAD2L2, SLBP, PSMC1, PSMB1, MCMBP, TP53RK, H3C14, MAX, NUP35, NHLRC2,
PPIAL4G, OSBP, EXOSC8, VEZF1, RBM42, STT3A, NFS1, DDX23, NELFCD, PSMD1, CIT, GEMIN6, PDCD5, RARS1, MIS18BP1, TBC1D31, NELFB, DNAAF10, STAG2, RAB6A, CCNC, TARDBP, H2AZ1, UFC1, TRRAP,
NPHP3, CUL3, MAD2L1BP, GTF3C4, SRP9, POTEF, ERVW-1, BANP, AP1S2, RNPS1, NPM1, RPP40, BUB1, MASTL, SLK, NFYC, NUP50, ZWINT, DDX59, NOLC1, KRT86, PRPF3, ALG14, DSCR4, EIF3J,
PRB1, HCFC1, GGTLC1, TAPT1, PIK3CA, NOPCHAP1, COG3, PNMA6A, ZBTB17, RMP24, TAF1A, H2AC17, UTP18, SEC61B, COG1, ZNF492, NDUFB3, ZMAT5, MED18, UTP11, RPN1, CXXC1, SUDS3, ARPC3, POLR1A,
OTUD5, NCAPD2, RBMX2, HSPE1, TLK2, H2AC12, SRPRA, AATF, SON, MEPCE, IARS2, CSTF1, TCP11X2, YTHDC1, NUP153, ARCN1, NGDN, DNTTIP2, POP7, TOMM22, OIP5, YY1, RPP30, SDHC, INTS10,
PPP1R2, AK6, H2BC11, SETD1A, HAPSTR1, NMT1, POLA1, EIF5, INO80, MIIP, NUP107, SMC5, GTF2A1, LCE2D, ZCRB1, WDR46, LETM1, NOL7, NAA15, KDM5C, SIGLEC11, DNAJC9, DDX5, SRP72, CLNS1A,
IFITM3, KRTAP4-8, MECOM, RICTOR, DR1, CHMP4B, SYF2, LIMS1, EWSR1, SPDYE1, EIF4H, UBA2, MAT2A, SMARCE1, UBR5, RAD9A, PRAMEF5, ATP5PD, PRAC1, PIP5K1A, DTYMK, UBE2NL, MED21, AFG2B, ZNF285,
FBXW11, NUP54, FSAF1, RPN2, RWDD4, TUBG2, YAP1, RAMAC, CDK12, TVP23C-CDRT4, SRCAP, IGLON5, NACA, ERCC2, NIPBL, PPP2R3C, EGR2, CRIPTO, NOP10, OSGEP, HGS, ANAPC11, TSEN2, SRF, NBAS,
GABPA, ITGB5, RPAP2, METTL5, BCCIP, HYOU1, RIMBP3B, HNRNPC, PSMG2, KRT31, MEIS2, BUB1B, HMGCR, VPS13D, KRTAP5-1, XCL1, POTEG, RAB1B, USP37, ILF2, STRADB, FCGR1BP, IL6ST, OSTC, PIK3R4,
RTF1, RANBP1, EXOSC7, PRKACA, HAUS2, PRAME, PRP4K, RAD21, EAF1, TADA2B, OTOP1, SASS6, LDHA, BACC1, MPRIP, RPAP3, SNRNP40, TAF6L, CCDC174, ELOF1, MED1, PRR13, SRFBP1, PRMT1, WDR7,
ZC3H8, NUMA1, NSMCE2, FBL, PA2G4, URB2, ARPP19, MPHOSPH6, ATP5MG, CPSF4, H2BC8, ACTR3C, GIGYF2, TRAIP, EIF3L, PGD, PPP2R2A, PKN2, NCKAP1, SMARCA5, LSM6, MT1E, CDCA8, AFG3L2, POTEI,
PTMS, TSC22D2, NAPG, H3C11, TBL1XR1, TAF5, PTPN11, RAP1B, AAMP, PELP1, ISY1, STX5, MKI67, WBP11, COG8, VPS18, CDCA2, ZNF830, CTAGE9, HNRNPCL1, H2AC14, MTAP, THOC6, NOL8, SSX5,
MICOS10, PTBP1, CCNB1, CHMP7, SNRPC, GPHRA, MAGED4, TELO2, ECT2, BMP8A, H2AJ, ARPC2, CEP350, PRPF40A, DMRTC1, MBD3, KLHL12, ATL2, THAP5, FBXW7, TADA3, LCE2C, SPATA31A3, DNAJA3, EXOC7,
SSBP3, INTS3, POLR3E, MCM10, INTS1, MED25, C1D, KANSL1, DDX52, ESCO2, SYS1, STIL, PLA2G4B, SSB, FAM168A, BTF3, SUMO2, TBCC, RPL26L1, DOHH, MED15, SCGB1C1, CD3D, SVBP, CRKL,
JAK1, COG6, UTP14A, RPL36AL, UBAP2L, ID2, H2AC7, KAT5, RSPH10B2, PPA1, MED8, DRD5, PWP1, NFYB, TOMM40, CENPF, HSBP1, SCG5, ZNF207, CIAPIN1, FAR2, DDX19A, TIMCC, AVPR1A, CLASRP,
CYFIP1, UBE2L3, LPCAT3, CROCC, EIF3G, EXOSC5, USP7, CENATAC, PIGY, RTTN, CNOT1, SLC9B1, HIKESHI, ESF1, ARL2BP, OTUD6B, PPRC1, FKBP1A, TAF5L, ATP2B1, FAHD2A, OSTF1, RNF40, OTUD1, IK,
MRTO4, RFPL4A, NDUFC2-KCTD14, LIMS4, STRIP1, DDX3X, MRPS21, SLC25A5, RNF168, UBE2D3, ARHGEF7, SAP130, KRT72, DNAJB6, HSPA5, UBA5, CCDC137, CTAG1B, KAT7, POM121, CXorf58, DENR, KRTAP21-2, RRP36, GLTP,
SCARF1, PABPC1L2B, CDC40, UQCRFS1, CD8B, NUFIP1, BUD13, HMGA1, LMNA, KRTAP21-1, UBA6, GBE1, HMGB3, XRN1, PPP1R7, GAR1, SERBP1, NELFE, RANBP2, LONP1, SNAPC5, BRWD1, ELP4, LGALS9C, ILK,
GOT2, GNB1L, RBM19, ERCC6L, FAM204A, MBTPS2, KAT2A, FOXA2, POLR1E, RPE65, NOP9, INTS15, PSG5, MYSM1, CINP, ADAT3, ZBTB2, ELK1, HAP1, KERA, PIH1D2, XRCC2, LAGE3, CHMP2A, SLC25A41,
NFRKB, RAD51C, CCDC9, MPPE1, UBA3, SNRNP48, COPS3, UFM1, EIF1AY, ZNF559, HSPA8, CEP192, ANTXRL, LSM14A, FAHD2B, HEPN1, CATSPERT, HMHB1, ZCCHC9, MANF, HASPIN, TWF1, CNOT9, HNRNPU, CMC1,
GTF2H3, NUP42, AQP12B, CEBPA, KLHDC8A, METTL14, PHF10, PRAMEF22, SMS, ZNF593, ARHGAP29, HPCAL1

Cells: OV-90 (Ovary Adenocarcinoma Cell Line)
Setup: Timecourse, 14 Days
Phenotype: cell proliferation
